Organism: Rattus norvegicus
Source: Enrichr library TG GATES 2020
Set type: genes differentially expressed in rat or human cells and tissues after a compound
Resource: https://toxico.nibiohn.go.jp/english/

Genes (196):
Abcc2, Abcc3, Acly, Adgrv1, Adipor2, Adora2b, Afp, Ak4, Akr7a3, Aldh1a1, Aldh1b1, Aldh1l2, Anxa7, Apoa4, App, Appl1, Por, Arhgef7, Arpp19, Atp2b2, Bcl6b, Birc7, Ca2, Ca3, Casp4,
Cd14, Cd200r1l, Cd276, Cd38, Cd5l, Cd99, Cela1, Ces1d, Ces2el1, Chd9, Chodl, Cldn10, Cltb, Cndp2, Coa5, Cpa3, Cpb1, Crebzf, Cryab, Cyfip2, Cyp17a1, Cyp26a1, Cyp2a1, Cyp3a2, Cyp3a23-3a1,
Cyp4a1, Cyp4a8, Cyp51, Cyp7a1, Dab1, Ddc, Dnajb5, Dpp6, Egln3, Epcam, Ephx1, Eva1a, Fabp5, Fads2, Fam110b, Fbxo27, Fkbp5, Foxa3, Gabarapl1, Gclm, Glyatl2, GM13377, Gprasp3, Gpt2, Gpx2,
Grin2c, Grk5, Grtp1, Gsr, Gsta3, Gstm2, Gsta4, Gstm3, Gstm4, Gstt3, Hacd1, Hes6, Hsd3b7, Igg-2a, Il18bp, Il33, Kif13a, Klf6, Klrg1, Lgsn, LOC100911506, LOC134484068, LOC501038, Lox, Lpl, Lrp5,
Lrtm2, Lss, Man1b1, Manba, Meox2, Metap1d, Mgst2, Mmgt1, Mmp14, Mpg, Mrpl50, Msi2, Msra, E2f2, Mt2, Mtmr7, Myh7b, Myo10, Myo1b, Nabp1, NAT8F6, Nipal2, Obp3, Olr59, Osgin1,
Otub2, Papss2, Parp1, Pcsk6, Per2, Pklr, Pla2g12a, Pla2g2a, Plscr1, Polg2, Ppp1r3b, Ppp2r1b, Ppp4r1, Prss8, Prtg, Psma7, Pspc1, Ptprs, Rab30, Rad51b, Rarres1, Rbm24, Rcan2, RGD1559600, Rgs5,
Rhbdf2, Rnf6, RPS4L, Sbspon, Scd, Sema3c, Serpina7, Sgk1, Sgpl1, Sik2, Slc13a4, Slc22a8, Slc28a2, Ca1, Slc44a4, Slco1a4, Slco1a6, Snx10, Spin2b, Ssx2ip, St6galnac4, Stbd1, Sugct, Sult2a6, Tbc1d9,
Tcf7l2, Thoc5, Thrsp, Tifa, Tkfc, Tmem144, Tom1l2, Tomt, Tpd52l1, Trib3, Tsc22d1, Tspan8, Tstd3, Ugt2a1, Ugt2b1, Ugt2b34, Ugt2b34l1, Usp2, Vav2, Zdhhc2

Gene list: 28d PB
